# Cdx2 KO mouse GSE12999 sample 773

Organism: Mus musculus
Source: Enrichr library Single Gene Perturbations from GEO
Set type: genes differentially expressed after knockdown, knockout, mutation or overexpression of the named gene

Up-regulated or higher (594):
Gm16409, Rps3, Anp32b, Prtg, Rpl22, Ndufv2, Cdc42, Atp5mk, GM19420, Serpine2, Slc2a3, Wnk1, Prdx2, Snrpe, Ywhaz, Eif3i, RAB1, Nhp2, Vgf, Tubb5, Arhgdia, Ndufs6, Ftl1, Atp5me, Fam25a,
Ndufa13, Msh6, Hdac1, Rps5, Eif3f, Ddit4, Gm12508, Pgam1, Ca2, Eif4h, Hcfc1r1, Scd2, Eif3k, Rps7, Pmp22, Ranbp1, Tomm6, Cfdp1, Rpl39, Rpl27, Eno1b, Slirp, Vbp1, Ssr2, Paip2,
GM19558, Dynll1, Atp5f1a, Fkbp1a, Gm10335, Phlda1, Impdh2, Gpx4, Hint1, H2ax, Bsg, Arf4, Ppp2r1a, Basp1, Cltc, Gm6756, Ppp2ca, Vdac2, Bex3, Romo1, Rpl13a, Laptm4a, Capza2, Ube2c, LOC100044627,
Rplp2, Gm3150, Hspb1, Ldha, Prmt1, Arpc3, Rpl10a, Arpc2, Gps1, Eef2, Rpl19, Nme2, Ccn2, Mfge8, Ptma, Gm13363, Calm2, Dynlt1a, Chchd2, Nutf2, Rack1, Txn1, Amotl2, Gm12481, Tpm4,
Srp14, Ppib, Nedd4, Pebp1, Ctbp2, Sdhb, Tmsb10, Trim28, Rpl14-ps1, Phlda3, Rps17, Srp54a, Cox5b, Ywhaq, Rps24, Ifitm1, Rpl41, U2af1, Cacybp, Rpl18, Nanog, Gng5, Tuba1a, Rplp0, Rps18,
Dppa5a, Septin4, Rps27rt, Myadm, Pdcd5, Rps21, Rps27, Dsp, Hmgb1, Arf1, Hspe1, Lamp1, H2ac23, Cse1l, Hnrnpul1, Rpl34, Flot2, Oaz1, Rpl32, Prkci, Vdac3, Uqcrb, Pgk1, Tpm1, C1qbp,
Rpl14, Rpl26, Txndc17, Cd24a, Ran, Rpl17-ps9, Cox6c, Psma4, Tmem165, Ubb-ps, Rplp1, Rpl4, Eif4a2, Eif3e, Eif5a, Hsp90aa1, Pfn1, Tpt1, Hnrnpa2b1, Dek, Gdi2, Rps3a1, Atp5f1b, Atp5pd, Npm1,
Nme1, LOC100504949, Snx17, Rps29, Ajuba, Pabpn1, Gm16374, Eif3g, Cdk1, Ero1a, Bex4, Glrx3, Nedd8, Ifit3, Sarnp, Rps20, Gabarap, Erh, Cks1b, Rpl21, Igfbp4, Psma3, Cct6a, Pabpc1, Gm5805,
Tdg, Aprt, Rnf128, Ctnnb1, Rpl23a, Ndufa7, Lbr, Pno1, Morf4l1, Prpf8, Rpsa, Pcbp1, Oaz1-ps, Tspan3, Gsn, Ube2e1, Capns1, Nap1l1, Akr1a1, Btf3, Sap18b, ADSS, F2r, Rps27a, Lgals1,
Csde1, Myl12a, Hmgn2-ps1, Serpinh1, Cul4b, Ctsd, Cald1, Tomm20, 3000002C10Rik, Grb10, Ubc, F3, Eif2s3x, Cox4i1, Rpl22l1, Tceal8, Paics, Sumo2, Hspa8, Anxa3, Cycs, Atp6v0c, Odc1, Rpl37a, Morf4l2,
Hmgn1, Cyc1, Rps11, Uqcrc2, Sem1, Rpl31-ps17, Mtm1, Rbbp7, Gnai2, Dync1i2, Eif3d, Rtraf, Rpl9, Gm10923, Atp6v0e, Fnta, Itga6, Vdac1, Tpi1, Cnbp, Rps15, Cstb, Pcbp2, Errfi1, Tubb6,
Septin7, Col18a1, Thbs1, Ddx17, Csrp2, Fnbp1l, Tuba1b, Psmb5, Rps2, Ptges3, Sptan1, Asah1, Cks2, Rras2, Hsp90b1, Polr2l, Rbp1, Eef1a1, Rbm3, Gm2710, Actg1, Actn1, GM3601, Cnn3, Fn1,
Tjp1, Eya4, Phldb2, Psmb4, Rbms1, Atp5pf, Rpl37rt, Gm8203, Psmb6, Uba52, Rpl18a, Cdh1, Rpl31-ps12, Eif3a, Rpl35, Atp6v1f, Cox5a, Rnps1, Morf4l1-ps1, Cct4, Psma5, Sec61g, Fat1, Rpl38, Anxa1,
Tbrg1, Cyb5a, Cct7, Trp53inp1, Gm10269, Atp5pb, Mdm2, Arl4c, Rpl10, Cripto, Rpl35a, H2az1, Ssr3, Tsc22d1, Ndufa1, H19, Tuba1c, Ppid, Zfp42, Dpy30, Acot9, Sinhcaf, Snrpb, Rbbp4, LOC630855,
Golga7, Rpl7a, Eif1, Ddb1, Vim, S100a6, Ap2m1, Pacsin2, Rps14, Slc25a4, Pkm, Ndufb11, Hnrnpab, Rpl23, Hax1, Kpna2, Timm23, Gm11847, Cct2, Hnrnpa0, Rps15a, Tcp1, Ndufa2, Polr2g, Swi5,
Ywhah, Spink10, Gm12191, Jpt2, Plp2, Cox7a2, Bex1, Capzb, Psmd6, Sumo1, Ybx3, Acta1, Ifitm2, Rps27l, Rps13, Rps6-ps4, Matr3, Vcp, Tbca, Rpl27a, Atp5mf, Zfp600, LOC100503055, Perp, Rps8,
LOC100503721, Slc2a1, Msn, Ndufb4c, Gm19579, Ndufb6, Eif2s2, Timm17a, Actr3, BC094435, Col1a1, Tmsb4x, P4hb, Dnajc8, Pcna, Krt18, Gars1, Gm8225, Capza1, Rpl39-ps1, Hsp90ab1, Gm10221, Ctsl, Eif4a1, Ubxn1,
Spint2, Uba2, Ier3, Srsf5, Cnn2, Cnih1, Gm13430, Nucleolin, Cdk4, Actb, Rcn3, Asns, Gm6402, Gpx1, Ddx5, Rpl28, Atp5mc3, Hnrnpk, Capn2, Cox8a, H3f3b, Ppp1cc, Atp5f1d, Ywhab, Pfdn1,
Rps12, Krt8, Mcl1, Gm10268, Gm7334, Gm6788, Psma6, Acot10, Psmd12, Scpep1, Ywhae, Gm5526, Selenoh, Atxn10, Rps18-ps6, Cited2, B2m, Hnrnpu, Fau, Cd81, Rps23, LOC100048552, GM20253, Set, Rpl5,
Rhoc, Polr1d, Sgk1, Hnrnph1, Banf1, Skp1, Rps25, Vcl, Cct5, Cox6b1, Tmed9, Ahcy, H3f5, Hnrnpc, Rpl24, Eef1b2, Rbmxl1, Mrpl24, Rpl3, Gm10709, Rps6-ps2, Stmn1, Gapdh, Eef1g, Taf9-ps,
Cfl1, Rpl7, Actn4, Rpl12, Psma2, Cldn6, Magoh, Rpl8, Mdh2, Polr2m, Rpl15, Cdc34, Hnrnpf, Snrpg, Plin2, Phgdh, Tceal9, Psmb7, Platr10, Itm2a, Fkbp3, Coxfa4, S100a10, Nckap1, Rps26,
Gm4076, Tubb2b, Ppia, Gja1, Ppp1ca, Prdx1, Trh, Rps4x, Rps28, Calr, Tma7, Nono, Aldoa, Elob, Rpl13, S100a11, Rps16-ps2, Vps35, Spcs1, Fxyd6, Naca, Flna, Utp3, Hspa5, Anxa5,
Nae1, Nudcd2, Snu13, Sfr1, Pgrmc1, Sox2, Akap12, Rps9, Igfbp2, Psme2, Snrpd2, Cox7a2l, Dstn, Ccng1, Mdk, Spp1, Tagln, Marcksl1, Ppp1cb, Slc25a3, Sparc, Arl6ip1, Mrfap1, Psmd14, Rpl36,
Rpl6, Chchd1, Ifitm3, Ddx3x, Hspd1, Rpl17-ps10, Rps10, Rpl36a, Rpl36al, Rheb, Myl6, Mir682, Gm5643, Rpl11, Cox6a1, Slc25a5, Dhx15, Calm1, Eif4g2

Down-regulated or lower (6):
- Rhox9 (reproductive homeobox 9)
- Gkn2 (gastrokine 2)
- Rhox6 (reproductive homeobox 6)
- Hkdc1 (hexokinase domain containing 1)
- Gkn1 (gastrokine 1)
- Ttr (transthyretin)

Study: GSE12999
